Set: 14d LS
Species: Rattus norvegicus
Database: Enrichr library TG GATES 2020
Set type: genes differentially expressed in rat or human cells and tissues after a compound
Resource: https://toxico.nibiohn.go.jp/english/

Genes (876):
Gck, Il33, Otc, Creg1, Anxa7, Serpina7, Ankfy1, Lmna, Alas2, Skap2, Tceal1, Onecut1, Cox7a1, Pnrc1, Rtn4rl2, Trak1, Diaph3, Bcl10, Nfkb2, Smad4, Prkaa2, Sh3glb1, Lrrfip1, Baiap2l1, Igfals,
Prkab1, Sri, Fbxo6, Lmo7, Zkscan1, Ncapd2, LOC100910424, Pla2g12a, Slc43a2, Mocs2, LOC102548586, Pkdcc, Gstm3, Tob1, Bcl2l1, LOC100912449, Dnmbp, Pxylp1, Arhgap18, Mex3c, Tp53bp2, Efhd1, Bub1, Aida, Farp1,
Jam3, Man1a1, Fcna, Sun1, Cyp1a2, TPRGL, GM20498, Mmd2, Tollip, Kifap3, Slbp, Acsm2, Cyp2a2, Crot, Gucy1b2, Dpys, Bcl7c, Hao2, Cyria, Aldh1a1, Rbl1, Chmp4c, Pdk1, Sh3d19, Ifi27l2a,
Nme3, Abcc3, Slc9a5, Nagk, Raph1, Cacul1, Insig2, Smap1, Thrb, Hsd17b10, Macir, Mmp14, Cpq, Tspo, Edem2, Gss, Cxcl1, Dact2, Acat2, Ccno, Akr1c3, Anapc2, Lin7a, Tpbg, Gdf15,
Paqr8, Dhfr, Phtf1, Ifi44l, Afm, TCPM1, Tmem150c, Sult2a6, Sptan1, Cystm1, Fmo5, Map1lc3a, Apmap, Kng2, Rida, Slc17a2, Plpp2, Ppia, Inhbe, Nab1, Pradc1, Slc25a1, Eeig2, B4galt5, Palmd,
Scaper, 4933427D14Rikl, Gnai3, Cd276, Kif11, LOC102553465, Abhd5, Bpgm, Zpr1, Adgrg2, Cd9, Bhlhe40, Gprc5c, Acmsd, Bex3, Sh3bp4, Slc44a1, Ttc7b, Prkx, Idi1, Pex19, Impa2, Gnai2, Ampd2, Pter,
Mvp, Dhrs4, Igf2bp3, Obp3, Ltbp4, Pcsk9, Crem, Trim2, Cdk1, Cyp4f4, Pde7a, Cidea, Glod4, Anxa2, Fmo1, Capn5, Dspp, Rarres1, Sptbn1, Elovl5, Mdh1, Thoc5, Slc6a9, Stac3, Wfdc21,
Abca8, Ppp2r1b, Limk2, Arln, Inpp1, Faap20, Ndrg2, Chka, Ywhah, Klf3, Tstd1, Nav2, Aldh1a7, Gulo, Csf1, Lyst, Agmo, LOC102552343, MUP8, Ethe1, Tmem98, Fyn, Serpina6, Ptgfrn, Slc4a1,
Trafd1, Angptl3, Srd5a3, Gcdh, Slc25a48, Ugt2b34l1, Ralb, Fabp2, Arpp19, Tmem184c, Ephx1, Arsb, Cgnl1, Mcm6, Reep5, Rnf213, Btg3, Gpt2, Ica1, Arhgdia, Ralbp1, Pik3ap1, Otub2, Fitm2, Bambi,
Aprt, Fat1, Sik2, Dst, Gjb2, Mgll, Wfdc2, Rnf141, Smtnl2, Snx11, Veph1, Plxnb1, Mgam, LOC100911946, Plcxd2, Csf1r, Hmgn3, LOC102549203, Slc1a2, Tm4sf4, Ctsl, Magee1, Igf2r, Sptlc2, Cenpm,
Cdc42ep5, Psmb9, Rhbdf2, Gpnmb, Dut, Elapor1, Igll2, Cenpv, Atrn, Gabbr1, Abcg8, Fahd1, Fdps, Mterf2, Inmt, Scrn1, Tsx, Acacb, Bmf, Abcb1a, S1pr1, Setd4, Pelo, Mob3a, Nectin1,
Mvk, Prdm5, Mims2, Pvr, Lrp3, Nol3, Tent5c, Lrtm2, Ubd, Bcl2l11, Pou2f3, Topbp1, Nfe2l2, Mal2, Ccdc68, Cxadr, Tgif1, Mccc1, Lactb2, Rnase1l2, Slc22a7, Gstp3, Pip4p2, Trim47, H2al2l,
Mtmr12, Cavin3, Tubgcp2, Neurl3, Tmbim7, Caprin2, F11r, Wdfy1, Nox4, Aacs, Wfdc1, Cavin2, Extl1, Hbb-b1, Aadat, Cyp2t1, Gpx2, Med11, Krt87, Adgre1, Slc7a1, Acox2, Tagln2, Pabpc1l2a, Prodh2,
Bkgd, Anxa4, Nap1l1, Krt18, Sqle, Bbc3, Lama5, Cxcl10, Fbxo8, Armc9, Ccng1, Atp6v1d, Lpl, Adra1b, Ajuba, Asah1, Tap1, Ca8, Ppp1ca, Iftap, Aebp2, Asl, Pink1, Cyp2d4, Myo7b,
App, Sirpa, Slc22a23, Tacc3, Shmt2, Mki67, Gbp2, Rragc, Lurap1l, Cstb, Jun, Ccdc6, Tut7, Lox, Mt2, Nim1k, Khk, Nhej1, Flot1, Klf6, Ablim3, Nipal2, Lamc2, Dennd2d, Trim24,
Apoa4, Isca1, Tmem106a, Slc31a1, Slco1a6, Tor2a, Cyp51, Rbms1, Gemin8, Dao, Thrsp, Dpysl2, Arpc1b, Slc17a1, Cxcl12, Plpp6, Ppl, Pea15, Gas6, RT1-CE5, Thnsl1, Samd4b, Srxn1, Rell1, Agpat3,
Apon, LOC100912151, Onecut2, Arhgef28, Nrg1, Ppp2r5e, Spc24, Ca3, Slc16a13, Flii, Ezr, Paqr9, Klf4, Pkp2, Meox2, Zfp385a, Akap13, Socs2, Cyp8b1, Rnpepl1, Pak1ip1, RGD1308143, Ca1, Trim36, Bicd2,
Plin2, Rab40b, Slc28a2, Eif2ak3, Cttn, Rtn4, Stau2, Caprin1, Mthfd1, Arhgap17, Jund, Gstm4, Ccdc120, Zscan26, Rgs5, Atxn1l, Cdk5, Itgb1, Pcdh17, Strn, Mms22l, Ets2, Vamp7, Pdcl3, Relb,
Rras, C1h6orf120, Cav2, Ndc1, Spg7, Mafb, Atad2, Cldn3, Sh3bgrl, Rem2, Npepl1, IGHM, Plin3, Rsu1, Ier5, Tyms, Ppif, Rhpn2, Clic4, Cdkl2, Tmod1, Gpat4, Nr1i3, Ccna2, Pde4b,
Ak2, Sdc2, Erap1, Cryl1, Ptprb, Traf3, Flvcr2, Pabpc4, Mcm3, Coq10a, Atp9a, Ugcg, Cyp3a9, Cc2d1b, Dus1l, Plec, Cers6, Cfap20, Papss2, Mgmt, Celf5, Lbhd2, Pomk, Slco1a1, Cfd,
Slc2a5, Trim32, Foxn3, Snrpd3, Alox15, Ocln, Hsd17b6, Adam8, Pard6b, Decr1, Serpinb9, Hsdl2, Slc46a1, Tnfsf13, Sdc1, Impdh2, Rab13, Kmo, Ifitm3, Nup210, Shtn1, Agfg1, Mbd2, Fabp4, Vps37b,
Hdac2, Cirbp, Gsta3, Apoc2, Rnaseh2a, Cd99, Ctnna1, Rhoc, Comp, Spice1, Epb41l5, Ctps2, Epcam, Abcc8, Inhbc, C2h4orf46, Fgl2, Siral2, Atg16l2, Cdc25b, Zfp688, Ext1, Ccnd1, Erg28, Plce1,
Lgals2, Ddx39a, Nr1d1, Qsox1, Tap2, Cyp4f17, Sulf2, P2ry14, S100a10, Dsg2, Popdc2, Mmp15, Thbd, Magi3, Enc1, Atp8a1, RPL31-PS25, BCL2A1A, Pnpo, Slc4a4, Ppp1r15b, Aldh1l2, Hagh, Klra22, Cyp26b1,
Nfe2, Mtfr1, Polr3g, Nupr1, Prss8, Sez6, Cyb561, Igfbp1, Ca5a, Bdh1, Borcs8, Slc41a2, Irf1, Sowahc, LOC134484068, Unc5cl, Mcm4, Smagp, Slc22a30, GM13377, Tex264, Cybb, Prr5, Nedd9, Dlgap1,
Rhob, Acsm5, R3hdm2, Cry1, Abcc9, G6pc2, Trmt10b, Mup4l1, Glrx3, Gria3, Hid1, Appl1, Sgcb, Pex11a, Slc13a4, Dipk1a, Kdelr3, Dtl, Prc1, Lsr, Slc25a13, Spsb4, Mybl1, Gpt, Mga,
Tcf19, Clec4f, Mink1, Tceal9, Lasp1, Cab39, Inhba, Ankrd44, Igg-2a, Cited2, Egr1, Zfp367, Rbbp8, Igfbp2, Pdgfa, Pklr, B4galnt1, Chpf, Pm20d2, Cygb, Ifngr2, Stx18, Nhsl3, Ctss, Tmcc2,
Psen2, Camk2n1, Tjp2, Cnpl, Acot9, Adhfe1, Aqp7, Acsl1, C2cd2, Frmpd4, Eps8l2, Smc2, Polr1d, Zdhhc2, Ptprd, Ccl9, Lss, Ppp1r3b, Pdlim5, Npdc1, Dennd2a, Hebp2, Eif4ebp1, Mmp12, Flot2,
LOC501038, Bbox1, Tom1l2, Lgals3bp, Anxa6, Abat, Cr1l, Nnmt, Ift81, Herc6, Vxn, Tnfaip3, Ttc8, H2az1, Fbxo46, LOC500013, Kifc3, Gpr68, Hmgcs1, Dap, Ncald, Armcx3, Acp3, Clpx, Gzma,
Slc34a2, Rpl12, Cast, Cyp17a1, Slc13a5, Rnf11l2, Nat8, Macrod1, Comtd1, Tapbp, Nup205, Eppk1, Zbtb42, Mx2, Stap2, Olr59, Dcxr, Xdh, Sord, Col18a1, Psmb8, Capn2, Smim14, Atp1b1, Cdkn1c, Wdr11,
Abhd2, Arpc3, Fabp1, Slc25a24, Fads3, Cdc50b, Arap2, Mrps33, Slc66a3, Usp38, Tbc1d2, Ugt2b1, Ccl26, Selenow, Myo1c, Cmpk2, Zmat3, Smim22, Fam3c, Dag1, Atl3, Cnn3, Cmtm6, Ccl5, Atf5,
Ninj1, Htatsf1, Crybg2, Csrp2, Trip6, Manba, Tpd52, Pcgf5, Junb, Afmid, Cnksr3, Cct8, Btg2, Perp, Ipo4, E2f1, Nr3c1, Abcg5, Foxh1, Mdm2, Cdc42se1, Cd47, Racgap1, Asns, Lcn2,
Dipk2a, Bcl6b, Tusc3, Nrep, Rpl19, Gstm7, Lyz2, Ercc6, Rph3al, Ctr9, Lbp, Itgav, Col4a5, Zwint, Ak4, Cd63, Id1, Ablim1, Myl12a, Slc19a2, Med23, Card10, SCPRO2, Otud1, Synj2,
Gas5, Tnip1, Slc43a1, Tubb6, ZFP750, Mboat1, Pclaf, Ddc, Jpt2, Dctpp1, Psmb10, Zscan5b, Ltbp1, Jade1, Ctsh, Chd1l, Kcnk5, Wsb1, Calu, Mro, Adgrf5, Dbndd2, Lgals3, Nrcam, Myh10,
Irf7, Cebpz, Cd200, PRSS43, Etv3, Fzr1, Tpm3, Zdhhc23, Ivd, Adprm, Acat1, Hsd17b2, Dab1, Plaat3, Myadm, Gucy2c, Slc22a8, Clcn3, Rbp7, Dpp4, Tnfrsf12a, Tbcel, Rcn1, Stard5, Tbc1d10a,
Pias3, S100a9, Map4k4, Atp5if1, Tax1bp3, Fam43a, Gnb1, Edn1, Thyn1, RT1-Da, Oasl2, Nxt2, Cxcl16, Prkaa1, Antxr2, Pla1a, Timp1, Dctn1, Trio, Rnd1, G0s2, Nmi, Nr1d2, Akr1d1, Adora1
